# fulvestrant-1663

Organism: Homo sapiens
Source: Harmonizome dataset CMAP Signatures of Differentially Expressed Genes for Small Molecules
Set type: small molecule perturbation
Association: gene-small molecule associations by differential expression of gene following small molecule perturbation
Measurement: gene expression by microarray

Increased expression (100):
- ALDH3B1 (aldehyde dehydrogenase 3 family member B1)
- ANKRD26 (ankyrin repeat domain 26)
- APBB2 (amyloid beta precursor protein binding family B member 2)
- ARHGAP35 (Rho GTPase activating protein 35)
- ARPC4 (actin related protein 2/3 complex subunit 4)
- ASF1A (anti-silencing function 1A histone chaperone)
- ATOX1 (antioxidant 1 copper chaperone)
- BEX4 (brain expressed X-linked 4)
- BIK (BCL2 interacting killer)
- BLVRA (biliverdin reductase A)
- BMAL1 (basic helix-loop-helix ARNT like 1)
- BTG2 (BTG anti-proliferation factor 2)
- BTRC (beta-transducin repeat containing E3 ubiquitin protein ligase)
- CAMK2G (calcium/calmodulin dependent protein kinase II gamma)
- CAPN9 (calpain 9)
- CASKIN2 (CASK interacting protein 2)
- CCDC87 (coiled-coil domain containing 87)
- CCNG2 (cyclin G2)
- CEP162 (centrosomal protein 162)
- CFLAR (CASP8 and FADD like apoptosis regulator)
- CHRM3 (cholinergic receptor muscarinic 3)
- CLMN (calmin)
- CXCR4 (C-X-C motif chemokine receptor 4)
- CYP1A1 (cytochrome P450 family 1 subfamily A member 1)
- DAPP1 (dual adaptor of phosphotyrosine and 3-phosphoinositides 1)
- DENND1B (DENN domain containing 1B)
- EFNA1 (ephrin A1)
- EMSY (EMSY transcriptional repressor, BRCA2 interacting)
- ENC1 (ectodermal-neural cortex 1)
- ENTPD4 (ectonucleoside triphosphate diphosphohydrolase 4)
- ERMAP (erythroblast membrane associated protein (Scianna blood group))
- FADS2 (fatty acid desaturase 2)
- GOLGA2 (golgin A2)
- GPER1 (G protein-coupled estrogen receptor 1)
- GPR37 (G protein-coupled receptor 37)
- H2AC13 (H2A clustered histone 13)
- H3C6 (H3 clustered histone 6)
- ID1 (inhibitor of DNA binding 1)
- ID3 (inhibitor of DNA binding 3)
- IKZF1 (IKAROS family zinc finger 1)
- IL11 (interleukin 11)
- IL1R1 (interleukin 1 receptor type 1)
- INPP4A (inositol polyphosphate-4-phosphatase type I A)
- KIF13B (kinesin family member 13B)
- KLHL24 (kelch like family member 24)
- LDB1 (LIM domain binding 1)
- LGALS8 (galectin 8)
- LYN (LYN proto-oncogene, Src family tyrosine kinase)
- LYPD3 (LY6/PLAUR domain containing 3)
- MARK4 (microtubule affinity regulating kinase 4)
- MBNL2 (muscleblind like splicing regulator 2)
- MINDY1 (MINDY lysine 48 deubiquitinase 1)
- MIR22HG (MIR22 host gene)
- MMP9 (matrix metallopeptidase 9)
- MR1 (major histocompatibility complex, class I-related)
- MVK (mevalonate kinase)
- NF2 (NF2, moesin-ezrin-radixin like (MERLIN) tumor suppressor)
- NFRKB (nuclear factor related to kappaB binding protein)
- NIPAL2 (NIPA like domain containing 2)
- P2RY6 (pyrimidinergic receptor P2Y6)
- PBXIP1 (PBX homeobox interacting protein 1)
- PCDH9 (protocadherin 9)
- PDGFA (platelet derived growth factor subunit A)
- PDGFB (platelet derived growth factor subunit B)
- PIK3R3 (phosphoinositide-3-kinase regulatory subunit 3)
- PIP4K2B (phosphatidylinositol-5-phosphate 4-kinase type 2 beta)
- PLPP3 (phospholipid phosphatase 3)
- PMP22 (peripheral myelin protein 22)
- PPP1R3C (protein phosphatase 1 regulatory subunit 3C)
- PPP2R3A (protein phosphatase 2 regulatory subunit B''alpha)
- PRUNE1 (prune exopolyphosphatase 1)
- PTBP1 (polypyrimidine tract binding protein 1)
- RAB27B (RAB27B, member RAS oncogene family)
- RHPN1-AS1 (RHPN1 antisense RNA 1)
- RNF43 (ring finger protein 43)
- SAFB2 (scaffold attachment factor B2)
- SHC1 (SHC adaptor protein 1)
- SIDT1 (SID1 transmembrane family member 1)
- SLC6A8 (solute carrier family 6 member 8)
- SLC7A8 (solute carrier family 7 member 8)
- SMARCA2 (SWI/SNF related BAF chromatin remodeling complex subunit ATPase 2)
- SMTN (smoothelin)
- SPRY2 (sprouty RTK signaling antagonist 2)
- STBD1 (starch binding domain 1)
- STOM (stomatin)
- STON1 (stonin 1)
- TFPI (tissue factor pathway inhibitor)
- TM4SF1 (transmembrane 4 L six family member 1)
- TNFRSF11B (TNF receptor superfamily member 11b)
- TPST2 (tyrosylprotein sulfotransferase 2)
- TRAPPC14 (trafficking protein particle complex subunit 14)
- TREX1 (three prime repair exonuclease 1)
- TRIM25 (tripartite motif containing 25)
- TSC22D2 (TSC22 domain family member 2)
- TSPAN9 (tetraspanin 9)
- TTC9 (tetratricopeptide repeat domain 9)
- VPS37A (VPS37A subunit of ESCRT-I)
- ZCCHC24 (zinc finger CCHC-type containing 24)
- ZNF500 (zinc finger protein 500)
- ZNF592 (zinc finger protein 592)

Decreased expression (99):
- ABCC4 (ATP binding cassette subfamily C member 4 (PEL blood group))
- ARMC6 (armadillo repeat containing 6)
- BCL2L2 (BCL2 like 2)
- BMP4 (bone morphogenetic protein 4)
- CBFA2T3 (CBFA2/RUNX1 partner transcriptional co-repressor 3)
- CCND1 (cyclin D1)
- CCP110 (centriolar coiled-coil protein 110)
- CDC42EP1 (CDC42 effector protein 1)
- CEP72 (centrosomal protein 72)
- CHAC1 (ChaC glutathione specific gamma-glutamylcyclotransferase 1)
- CHKB (choline kinase beta)
- CISH (cytokine inducible SH2 containing protein)
- CRYBG3 (crystallin beta-gamma domain containing 3)
- CST6 (cystatin E/M)
- CTNNBIP1 (catenin beta interacting protein 1)
- CXCL12 (C-X-C motif chemokine ligand 12)
- CYP26A1 (cytochrome P450 family 26 subfamily A member 1)
- DGCR11 (DiGeorge syndrome critical region gene 11)
- DNAJC24 (DnaJ heat shock protein family (Hsp40) member C24)
- DNM1 (dynamin 1)
- DRC8 (dynein regulatory complex subunit 8)
- EEIG1 (estrogen-induced osteoclastogenesis regulator 1)
- EGR3 (early growth response 3)
- ENO2 (enolase 2)
- ERCC5 (ERCC excision repair 5, endonuclease)
- ERN2 (endoplasmic reticulum to nucleus signaling 2)
- FAAP100 (FA core complex associated protein 100)
- FAAP24 (FA core complex associated protein 24)
- FAM30A (family with sequence similarity 30 member A)
- FBXL15 (F-box and leucine rich repeat protein 15)
- FHL2 (four and a half LIM domains 2)
- FJX1 (four-jointed box kinase 1)
- FOXC1 (forkhead box C1)
- GJA1 (gap junction protein alpha 1)
- GLS2 (glutaminase 2)
- H2AC14 (H2A clustered histone 14)
- HSPB8 (heat shock protein family B (small) member 8)
- IER3 (immediate early response 3)
- IGFBP4 (insulin like growth factor binding protein 4)
- JMJD4 (jumonji domain containing 4)
- KCNF1 (potassium voltage-gated channel modifier subfamily F member 1)
- KDM5C (lysine demethylase 5C)
- LAMA3 (laminin subunit alpha 3)
- LCP1 (lymphocyte cytosolic protein 1)
- LMNB1 (lamin B1)
- LOC202181
- LRP3 (LDL receptor related protein 3)
- MPPED2 (metallophosphoesterase domain containing 2)
- MYBL1 (MYB proto-oncogene like 1)
- MYC (MYC proto-oncogene, bHLH transcription factor)
- NMRK1 (nicotinamide riboside kinase 1)
- NPY1R (neuropeptide Y receptor Y1)
- NPY5R (neuropeptide Y receptor Y5)
- OPN3 (opsin 3)
- PARG (poly(ADP-ribose) glycohydrolase)
- PCYT2 (phosphate cytidylyltransferase 2, ethanolamine)
- PDZK1 (PDZ domain containing 1)
- PFKFB3 (6-phosphofructo-2-kinase/fructose-2,6-biphosphatase 3)
- PMAIP1 (phorbol-12-myristate-13-acetate-induced protein 1)
- POLR1G (RNA polymerase I subunit G)
- PPP4R3B (protein phosphatase 4 regulatory subunit 3B)
- PRICKLE3 (prickle planar cell polarity protein 3)
- PRSS23 (serine protease 23)
- PSTPIP2 (proline-serine-threonine phosphatase interacting protein 2)
- RAB3A (RAB3A, member RAS oncogene family)
- RAPGEFL1 (Rap guanine nucleotide exchange factor like 1)
- RASGRP1 (RAS guanyl releasing protein 1)
- RBBP8 (RB binding protein 8, endonuclease)
- RBM41 (RNA binding motif protein 41)
- RECQL4 (RecQ like helicase 4)
- RHOBTB1 (Rho related BTB domain containing 1)
- RNPEPL1 (arginyl aminopeptidase like 1)
- RRS1 (regulator of ribosome synthesis 1)
- SEMA4A (semaphorin 4A)
- SETD1A (SET domain containing 1A, histone lysine methyltransferase)
- SGK1 (serum/glucocorticoid regulated kinase 1)
- SIAH2 (siah E3 ubiquitin protein ligase 2)
- SLC22A5 (solute carrier family 22 member 5)
- SLC6A14 (solute carrier family 6 member 14)
- SMAD7 (SMAD family member 7)
- SMPDL3B (sphingomyelin phosphodiesterase acid like 3B)
- SNAPC2 (small nuclear RNA activating complex polypeptide 2)
- STC2 (stanniocalcin 2)
- SULT2B1 (sulfotransferase family 2B member 1)
- TBC1D17 (TBC1 domain family member 17)
- TBC1D4 (TBC1 domain family member 4)
- TMA16 (translation machinery associated 16 homolog)
- TMPRSS3 (transmembrane serine protease 3)
- TPBG (trophoblast glycoprotein)
- TPCN1 (two pore segment channel 1)
- TSKU (tsukushi, small leucine rich proteoglycan)
- TTC33 (tetratricopeptide repeat domain 33)
- TWNK (twinkle mtDNA helicase)
- WDR3 (WD repeat domain 3)
- XRCC2 (X-ray repair cross complementing 2)
- ZNF205 (zinc finger protein 205)
- ZNF408 (zinc finger protein 408)
- ZNF516 (zinc finger protein 516)
- ZNF778 (zinc finger protein 778)
